# CPC013 VCAP 24H-s1455-10.0

Organism: Homo sapiens
Source: Enrichr library LINCS L1000 Chem Pert
Set type: genes differentially expressed after treatment with a drug or compound
Resource: https://clue.io/

Up-regulated or higher (46):
- AAGAB (alpha and gamma adaptin binding protein)
- ACTB (actin beta)
- ADGRB3 (adhesion G protein-coupled receptor B3)
- AGRN (agrin)
- AKIRIN2-AS1
- AP3S2 (adaptor related protein complex 3 subunit sigma 2)
- APEH (acylaminoacyl-peptide hydrolase)
- ARHGAP25 (Rho GTPase activating protein 25)
- ARHGEF7 (Rho guanine nucleotide exchange factor 7)
- ARL3 (ARF like GTPase 3)
- ASB4 (ankyrin repeat and SOCS box containing 4)
- ATAT1 (alpha tubulin acetyltransferase 1)
- ATP6V0C (ATPase H+ transporting V0 subunit c)
- ATXN7L1 (ataxin 7 like 1)
- AZI2 (5-azacytidine induced 2)
- BABAM2 (BRISC and BRCA1 A complex member 2)
- BAIAP2 (BAR/IMD domain containing adaptor protein 2)
- CALCOCO1 (calcium binding and coiled-coil domain 1)
- CALM1 (calmodulin 1)
- CCDC144A (coiled-coil domain containing 144A)
- CCDC93 (CCC complex scaffolding subunit CCDC93)
- CCKBR (cholecystokinin B receptor)
- CCL5 (C-C motif chemokine ligand 5)
- CDK10 (cyclin dependent kinase 10)
- CEP97 (centrosomal protein 97)
- CETN3 (centrin 3)
- CLPP (caseinolytic mitochondrial matrix peptidase proteolytic subunit)
- COG7 (component of oligomeric golgi complex 7)
- CRB1 (crumbs cell polarity complex component 1)
- CTSF (cathepsin F)
- DLK2 (delta like non-canonical Notch ligand 2)
- DOCK9 (dedicator of cytokinesis 9)
- EHMT1 (euchromatic histone lysine methyltransferase 1)
- EIF4E2 (eukaryotic translation initiation factor 4E family member 2)
- EVA1B (eva-1 homolog B)
- FCER1G (Fc epsilon receptor Ig)
- GREM2 (gremlin 2, DAN family BMP antagonist)
- GRIN1 (glutamate ionotropic receptor NMDA type subunit 1)
- GYS1 (glycogen synthase 1)
- H4C4 (H4 clustered histone 4)
- IKBKB (inhibitor of nuclear factor kappa B kinase subunit beta)
- KYAT3 (kynurenine aminotransferase 3)
- PLS1 (plastin 1)
- PRY (PTPN13 like Y-linked)
- SCP2 (sterol carrier protein 2)
- TP53 (tumor protein p53)

Down-regulated or lower (93):
BNIP3, TBX10, ZNF839, IQCH, IER3IP1, ELOVL6, IFNGR1, CUL9, PPID, ACLY, DPT, TCFL5, COL1A1, NSUN6, DLEC1, LSM14A, NOX4, PRDX6, TAF4, IBTK, INPP5D, NPEPL1, RADX, ZBTB35, BTD,
ATF1, MYO10, ZNF395, ALOX5AP, HSPG2, EYA2, ARL2BP, TAF6, KCNA2, KDM4A, IMPDH1, NOS2, PKLR, B4GALT7, NR3C1, NUP88, WFDC8, PPIA, SMC3, CMAS, CDC42, HNRNPH3, IL22RA1, CCNE2, NR4A3,
ZNHIT3, ARHGEF18, REEP4, TAF1D, APMAP, KLK13, AZGP1, EDA2R, ITGA8, CASP1, ZFAND5, RREB1, PCNA, DTX2, ZRSR2, TBC1D1, PPP1R14B, CDT1, CAD, CALU, NOX1, ZNRF4, ID3, LOXL3, ZP2,
BICD2, RPA1, TAX1BP1, ZNF84, ID4, DDX27, CYLC1, KRT16, KCNA10, LMO4, HSPA1L, ADARB1, CEBPA, OGT, TGFBR2, PRDM5, NPAS2, IGFBP2
